Set: Genes With Both An Increase And Decrease Of EZH2 Binding In Their Promoter Regions In Corpus Callosum Of BN Vs BACHD Mice PMID31015293
Species: Homo sapiens
Database: Enrichr library HDSigDB Human 2021
Study: PMID:31015293
Set type: gene signatures collected for Huntington's disease research
Resource: https://www.hdinhd.org/

Genes (18):
BNIP3L, CHIA, COG7, DLGAP1, DRD3, FNDC7, FSD2, HIP1, KALRN, PITPNM3, PLCB4, PTPN6, RGS6, SEC14L4, SLC45A1, SP140, SP140L, SVIL
